Gene list: Differences Brown Tissues Ucp1-Ko GSE122133 1
Species: Mus musculus
Database: Enrichr library RNAseq Automatic GEO Signatures Mouse
Study: GSE122133
Set type: genes differentially expressed between conditions of a GEO RNA-seq study

Up-regulated or higher (250):
1110002E22Rik, 2310002L09Rik, Aars1, Abra, Acot2, Actn2, Actn3, Ak1, Akr1b8, Aldh18a1, Alpk2, Alpk3, Amot, Ampd1, Ank1, Ankrd2, Ankrd23, Antxr2, Apobec2, Arhgef2, Arhgef6, Arl8a, Armcx4, Art1, Asb11,
Asb14, Asb16, Asb2, Asb5, Asns, Atf5, Atp5mc1, Baiap2, Bin1, Cacna1s, Cacna2d1, Cacnb1, Cacng1, Cacng6, Camk2a, Cand2, Cap2, Cars1, Casq1, Casr, Cavin4, Cd24a, Chrna1, Ckm, Ckmt2,
Clip4, Cmya5, Cox6a2, Cpeb4, Csf2rb, Csrp3, Cth, Cyb5r1, Cyp4b1, Cyria, Ddit4l, Des, Dnajc22, Dnase2a, Dtx4, DUSP13, Dusp29, E2f2, Eef1a2, Ehbp1l1, Eif4g3, Eno3, Eprs1, Extl1, Fbxo21,
Fbxo32, Fbxo40, Fhl1, Fitm1, Flnc, Gab2, Gars1, Glrx, Gm10600, Gm13301, GM15440, Got1, Gpc1, Gpt2, H2-DMb1, Hjv, Hk1, Hmga1, Hmox1, Hrc, Hspb6, Ifi27l2a, Igf2bp2, Jph1, Jph2,
Kcnc1, Kcnj12, Kcnj2, Kcnk2, Kctd12, Klhl22, Klhl31, Klhl41, Ldb3, Lhfpl2, Lmod3, Lrrfip1, Map1b, Mb, Mef2c, Mettl21c, Mlf1, Mmp28, Mreg, Mthfd2, Mybpc1, Mybpc2, Myh1, Myl1, Mylk2,
Mylk4, Mylpf, Myom1, Myom2, Myoz1, Mypn, N4bp2l1, Nars1, Nav3, Nceh1, Neb, Neu2, Nexn, Nhsl3, Niban1, Nrap, Nrep, Nup210, Pacsin3, Padi2, Pak1ip1, Pck2, Pde4dip, Pdlim3, Pdzrn3,
Pgam2, Phgdh, Phka1, Phkg1, Pkia, Pknox2, Plaat1, Plekhm2, Plk3, Plpp7, Popdc1, Ppp1r14c, Ppp1r3a, Prkag3, Prkcq, Prlr, Prrx1, Ptprk, Pvalb, Pvr, Pygm, Ramp1, Rasef, Rbm24, Rcan2,
Rcc2, Rgl1, Rhbdd1, Rpl3l, Rragd, Rtn2, Ryr1, Ryr2, Sars1, Sbk2, Scn4a, Scn4b, Sel1l, Sel1l3, Septin11, Sgca, Sh3bgr, Shisa2, Shisa4, Sirpa, Slc1a4, Slc20a2, Slc25a12, Slc38a3, Slc41a3,
Slc43a2, Slc7a1, Slc9a2, Smpx, Smyd1, Speg, Sptb, Sptlc3, Stac3, Stambpl1, Svil, Synpo2, Synpo2l, Sypl2, Tacc2, Tacr2, Tars1, Tbx15, Tcea3, Tlr4, Tm6sf1, Tmem233, Tmem38a, Tmod1, Tmod4,
Tnfaip2, Tnnc2, Tnni2, Tpm1, Tpm2, Trdn, Trib3, Trim35, Trim63, Trim66, Trim7, Txlnb, Ucp2, Usp13, Usp38, Vgll2, Wars1, Wdfy4, Wwc1, Xirp1, Xirp2, Yars1, Yipf7, Zbtb18, Zfp385a

Down-regulated or lower (250):
Aacs, Abca1, Acaca, Acat3, Acsl3, Adk, Agk, Agmo, Ahsa1, Ahsa2, AI854703, Aldh9a1, Anapc13, Ankrd12, Anp32e, Ap4s1, Apln, Apoe, Aqp1, Arhgef40, Arpin, Arrdc3, Aspg, Atl2, Azin1,
Bbs10, BC034090, Bmp6, Brf2, Ca11, Ca14, Camk2n1, Cbfa2t3, Cep170, Chchd7, Chordc1, Ciart, Clstn3, Cnpy2, Cntnap1, Cog8, Coq10b, Cxcl14, D8Ertd738e, Dagla, Dalrd3, Dbi, Dbp, Dennd5b, Dhrs7,
Dipk2a, Dnaja1, Dynll1, Egln3, Elmod2, Elovl6, Eng, Eno1, Ephb4, Epm2aip1, Erbb4, Erlin2, Ffar4, Fgfr3, Flt1, Fmo1, Gadd45gip1, Galnt7, Gbe1, Gcdh, Glul, Gm15542, GM21962, Gm42669, Gm45038,
Gm4724, Gm5113, Gm8355, Gpat4, Gpi1, Gsta4, H2-Q10, H2bc21, Hcar1, Hmgcr, Hmgn1, Hsp90ab1, Hspa8, Hspb1, Hsph1, Igf2, Il10rb, Il15, Imp4, Ints10, Ints2, Kbtbd8, Kcna5, Kcns3, Kdg4,
Kifc2, Sco1, Klc4, Klf3, Klf4, Ksr1, Lancl3, Lars2, Ldha, Lipg, Lmo1, Lpcat3, Lrg1, Ltbp2, Maob, Mapkapk3, Marchf3, Mbd1, Mcf2l, Med20, Mgp, Miga2, Mlx, Mlxipl, Mpzl2,
Mri1, Mrpl18, Mrpl34, Mrpl51, Mrps15, Mt1, Mt2, Mtpn, Mtss1, Mttp, Myl12b, Myo5c, Nab1, Nr1d1, Nr3c2, Nrg4, Ntrk3, Pcdhb18, Pdcd4, Pde8a, Pdf, Pdgfb, Pdha1, Pdhb, Per2,
Per3, Pgap4, Pid1, Pknox1, Plekhg3, Plod2, Plxna2, Pm20d1, Podxl, Rbp4, Ppp1r1a, Prdm16, Prmt6, Proca1, Prpf3, Ptges3-ps, Pwwp3b, R3hdm1, Ramp3, Rassf9, Rbck1, Rbl2, Rbx1, Rere, Rhbdd2,
Rin3, Rnf150, Ro60, Rragb, Rreb1, Scaf8, Scoc, Sdhd, Sec31b, Septin9, Sft2d2, Sh3gl3, Shb, Sidt2, Ski, Slc12a9, Slc16a7, Slc1a3, Slc25a35, Slc29a1, Slc30a1, Slc35a4, Smdt1, Snrk, Acat2,
Sox7, Srek1ip1, Stip1, Stxbp6, Sugct, Suox, Svip, Swi5, Swt1, Syngr1, Tbx3, Tcim, Tcp1, Tef, Tet2, Tgfbr3, Thbd, Timm22, Timm29, Tle3, Tmem33, Tmem35a, Tmem50b, Tmub1, Top1,
Trim65, Tspan18, Tufm, Ucp1, Ucp3, Uqcrh, Usp33, Utp14b, Vat1l, Vim, Wdr5b, Yipf6, Ywhag, Zc3h3, Zc3h4, Zfp12, Zfp213, Zfp518a, Zfp715, Zfp729b, Zfp862-ps, Zfp868, Zfp87, Zkscan3, Zmym6
